Compound: nitrendipine
Species: Homo sapiens
Database: DSigDB
Evidence: expression signature from Connectivity Map microarrays

Up in HL60 cells (6):
- AXL (AXL receptor tyrosine kinase)
- DOCK4 (dedicator of cytokinesis 4)
- IL1B (interleukin 1 beta)
- IL24 (interleukin 24)
- KYNU (kynureninase)
- THBS1 (thrombospondin 1)

Down in MCF7 cells (2):
CYP1B1 PDPK1

Up in MCF7 cells (4):
- EGR3 (early growth response 3)
- MAFF (MAF bZIP transcription factor F)
- S100A8 (S100 calcium binding protein A8)
- ZFP36L1 (ZFP36 like 1 zinc finger CCCH-type)
